Gene set: LJP006 BT20 24H-MK-2206-3.33
Species: Homo sapiens
Database: Enrichr library LINCS L1000 Chem Pert
Set type: genes differentially expressed after treatment with a drug or compound
Resource: https://clue.io/

Up-regulated or higher (118):
- SATB1 (SATB homeobox 1)
- LGALS8 (galectin 8)
- SRGN (serglycin)
- CBLB (Cbl proto-oncogene B)
- C1orf115 (chromosome 1 open reading frame 115)
- MMP9 (matrix metallopeptidase 9)
- SAT1 (spermidine/spermine N1-acetyltransferase 1)
- CCN2 (cellular communication network factor 2)
- WT1 (WT1 transcription factor)
- YPEL5 (yippee like 5)
- GPR137B (G protein-coupled receptor 137B)
- DEPP1 (DEPP autophagy regulator 1)
- HMOX1 (heme oxygenase 1)
- ENPP1 (ectonucleotide pyrophosphatase/phosphodiesterase 1)
- OBSL1 (obscurin like cytoskeletal adaptor 1)
- RTN2 (reticulon 2)
- SERPINB9 (serpin family B member 9)
- CD55 (CD55 molecule (Cromer blood group))
- ABHD4 (abhydrolase domain containing 4, N-acyl phospholipase B)
- CCDC28A (coiled-coil domain containing 28A)
- CREM (cAMP responsive element modulator)
- SCGB1D2 (secretoglobin family 1D member 2)
- CTSB (cathepsin B)
- SYBU (syntabulin)
- ST6GAL1 (ST6 beta-galactoside alpha-2,6-sialyltransferase 1)
- STON1 (stonin 1)
- IL1R1 (interleukin 1 receptor type 1)
- SLC7A8 (solute carrier family 7 member 8)
- RNMT (RNA guanine-7 methyltransferase)
- FCGBP (Fc gamma binding protein)
- DNAJB2 (DnaJ heat shock protein family (Hsp40) member B2)
- CLU (clusterin)
- NR4A2 (nuclear receptor subfamily 4 group A member 2)
- ELL2 (elongation factor for RNA polymerase II 2)
- GULP1 (GULP PTB domain containing engulfment adaptor 1)
- TACC1 (transforming acidic coiled-coil containing protein 1)
- SLC7A11 (solute carrier family 7 member 11)
- MYO1D (myosin ID)
- ISYNA1 (inositol-3-phosphate synthase 1)
- NCOA2 (nuclear receptor coactivator 2)
- CHI3L1 (chitinase 3 like 1)
- SELENOP (selenoprotein P)
- MAN2B1 (mannosidase alpha class 2B member 1)
- PTGS1 (prostaglandin-endoperoxide synthase 1)
- RAB13 (RAB13, member RAS oncogene family)
- TMEM50A (transmembrane protein 50A)
- BTG1 (BTG anti-proliferation factor 1)
- ERBB4 (erb-b2 receptor tyrosine kinase 4)
- FOXO4 (forkhead box O4)
- ARID5B (AT-rich interaction domain 5B)
- GLRX (glutaredoxin)
- ST3GAL1 (ST3 beta-galactoside alpha-2,3-sialyltransferase 1)
- BCAM (basal cell adhesion molecule (Lutheran blood group))
- CYFIP2 (cytoplasmic FMR1 interacting protein 2)
- MVP (major vault protein)
- MT1F (metallothionein 1F)
- CTH (cystathionine gamma-lyase)
- HCLS1 (hematopoietic cell-specific Lyn substrate 1)
- LAPTM5 (lysosomal protein transmembrane 5)
- ERBB3 (erb-b2 receptor tyrosine kinase 3)
- BAZ2B (bromodomain adjacent to zinc finger domain 2B)
- RBP1 (retinol binding protein 1)
- AZGP1 (alpha-2-glycoprotein 1, zinc-binding)
- PCK1 (phosphoenolpyruvate carboxykinase 1)
- H2BC21 (H2B clustered histone 21)
- SLC46A3 (solute carrier family 46 member 3)
- CDKN1C (cyclin dependent kinase inhibitor 1C)
- ARMCX1 (armadillo repeat containing X-linked 1)
- CEMIP (cell migration inducing hyaluronidase 1)
- UGCG (UDP-glucose ceramide glucosyltransferase)
- CREBL2 (cAMP responsive element binding protein like 2)
- PTN (pleiotrophin)
- PGGHG (protein-glucosylgalactosylhydroxylysine glucosidase)
- CYTH1 (cytohesin 1)
- ESR1 (estrogen receptor 1)
- FLRT2 (fibronectin leucine rich transmembrane protein 2)
- MT1H (metallothionein 1H)
- PEX11A (peroxisomal biogenesis factor 11 alpha)
- H1-2 (H1.2 linker histone, cluster member)
- RPS11 (ribosomal protein S11)
- RPS4Y1 (ribosomal protein S4 Y-linked 1)
- RNASE4 (ribonuclease A family member 4)
- N4BP2L1 (NEDD4 binding protein 2 like 1)
- GABARAPL1 (GABA type A receptor associated protein like 1)
- TGIF1 (TGFB induced factor homeobox 1)
- OPN3 (opsin 3)
- TMT1A (thiol methyltransferase 1A)
- FAM114A1 (family with sequence similarity 114 member A1)
- HBP1 (HMG-box transcription factor 1)
- SCNN1A (sodium channel epithelial 1 subunit alpha)
- CDKN1B (cyclin dependent kinase inhibitor 1B)
- TPP1 (tripeptidyl peptidase 1)
- KDM5D (lysine demethylase 5D)
- S100A13 (S100 calcium binding protein A13)
- LPXN (leupaxin)
- CALCOCO1 (calcium binding and coiled-coil domain 1)
- H2BC5 (H2B clustered histone 5)
- NEDD4L (NEDD4 like E3 ubiquitin protein ligase)
- SLC2A3 (solute carrier family 2 member 3)
- KLHDC2 (kelch domain containing 2)
- SORL1 (sortilin related receptor 1)
- THBS1 (thrombospondin 1)
- LBH (LBH regulator of Wnt signaling pathway)
- LRP10 (LDL receptor related protein 10)
- GLUL (glutamate-ammonia ligase)
- WDTC1 (WD and tetratricopeptide repeats 1)
- LXN (latexin)
- RALGDS (ral guanine nucleotide dissociation stimulator)
- H2AC6 (H2A clustered histone 6)
- F13A1 (coagulation factor XIII A chain)
- INSR (insulin receptor)
- LGALS3 (galectin 3)
- MT1E (metallothionein 1E)
- SGK1 (serum/glucocorticoid regulated kinase 1)
- PIK3IP1 (phosphoinositide-3-kinase interacting protein 1)
- CCNG2 (cyclin G2)
- SOX4 (SRY-box transcription factor 4)
- MAN1A1 (mannosidase alpha class 1A member 1)

Down-regulated or lower (94):
ENO1, FCER1A, RFC5, ENAH, AKR1C1, PPIF, TYMS, ID1, PPP1R3C, HPGD, PGK1, ATP1B1, PYCR1, RANBP1, TESC, SPINK1, MYBL2, ATG3, AKR1C3, CD24, BZW2, TPSB2, HSP90AB1, XIST, SERBP1,
CDC25A, SRM, NPR3, BAMBI, GPI, YWHAE, CSE1L, PCOLCE2, AKR1C2, POLR2I, STIP1, PSMG1, FHL1, MCM10, PAICS, EED, DKC1, S100A2, PHB1, SFN, MMP12, CRISPLD2, MYBPC1, MCM3, NOC3L,
FABP5, KLHL9, PPARG, NOLC1, MAGEA6, LPL, PNP, LOC388796, KCNJ15, TPSAB1, PLBD1, TUBB2A, HOPX, MAGEA3, KRT13, IMPDH2, SPRR3, PGM1, TGFA, MALL, GINS2, MRPL12, FABP4, ELOVL6, TRIP13,
HSPD1, SLPI, EIF4A1, TLCD3A, NPM3, IGKC, PA2G4, CCT2, FSD1, TIPIN, KRT17, LIMCH1, MYBL1, CDC45, SPRR1A, CDC6, PRPS1, PFKP, TUBB6
